Gene list: EPG-MDAMB231
Species: Homo sapiens
Database: Enrichr library LINCS L1000 Ligand Perturbations
Set type: genes differentially expressed after treatment with a ligand
Resource: https://clue.io/

Up-regulated or higher (162):
DDX17, RSU1, SCARB2, KRT19, MEGF9, SLC2A3, CELF2, CCNG2, PAX6, PLP2, YWHAE, AK1, ANXA2, GSTT1, CYBA, ZBTB18, SOX4, CASP7, OLFM4, PLAU, ME2, RHOBTB3, EIF5, FKBP1A, PRSS2,
NEAT1, IGF2BP3, AGR2, UBE3C, GJA1, SORBS3, TMEM176B, OGT, LRRC17, CASP6, EDNRA, GSTZ1, ENO1, TSPAN7, DEFA5, TAGLN2, TCIM, TTC3, TFPI, PBX2, ITGB1BP1, NR2F1, MT1E, LIPG, EPHB2,
HPCAL1, CPS1, RASA1, RNASE1, TSPAN3, DNAJC6, CDC42, DYNC1I2, TPD52, KLF9, AP2B1, BMP2, AREG, AOC1, OLFML2A, TSC22D1, GALC, TNIK, SFTPB, RUNX1, APLP2, GATA6, PUM1, RBP1, HMGCR,
CST3, MARCHF6, TMEM164, NPY, LPIN1, IFITM1, N4BP2L2, BAX, CHMP4A, INSIG1, DLC1, ATP1A1, ANP32A, CCDC92, SELENOW, SPRY2, QDPR, ARID4B, ANXA3, TSPAN8, CDH17, COL1A1, CLIC4, RHOB, MAT2A,
SOX9, AQP1, RTN2, HEPH, ZMYND11, MAP7, REG3A, GNB1, COL3A1, HACD3, GAL, LMBRD1, NOVA1, MCL1, TESC, SMAD4, BLVRB, FASTKD5, ACTR2, APP, TRAPPC3, NBPF10, ODC1, KIF14, ADD3,
ACAA2, ATF1, HMGA1, ALOX15B, MECOM, YWHAZ, KIF1B, C6orf62, UGT2B17, STX16, F2RL1, RBBP4, BTBD3, SMAD2, CHST15, TUG1, SCG2, CADM1, AHCYL1, ZMIZ1, TBL1XR1, LGALS4, ATF3, EPB41L4B, ITFG1,
BASP1, ANGPT1, CPE, UBQLN2, CLCA1, CCND2, RAB5C, DFFB, GLUL, BHLHE40, CDH11, DHX9

Down-regulated or lower (154):
ACSL1, ADI1, AKAP12, AMIGO2, ANKRD11, ANO1, APOBEC3G, AQP3, ASRGL1, ATP6V0A4, BHMT, BIRC2, BPHL, CA12, CANT1, CAST, CD81, CD8A, CEACAM5, CEACAM6, CLDN10, COG7, COL2A1, COL6A1, COX7A1,
COXFA4L2, CRIM1, CRISP3, CRYBG1, DCT, DEFB1, DEPTOR, DNM1L, DSG3, FBLN1, FBP1, FGF13, FGG, FKBP11, FNBP1, FXYD2, FXYD3, GGA2, GLTP, GNLY, GOLGA8A, GUSBP11, H4C3, HLA-DQA1, HLA-DQB1,
HLA-DRA, HOXB2, HPGD, IDO1, IGHD, IGHM, IGLJ3, IGLL3P, IGLV3-19, IL1RN, IL7R, INAVA, ISCU, JMJD6, KLHDC2, KRT13, KRT14, KRT5, KRT6B, LDOC1, LEF1, LPAR6, LTF, LY6D, LYPD3,
LYZ, MAP1B, MMP7, MUC5B, NCK1, NEFL, NFKBIB, NKX3-1, NPIPB3, NRN1, NUPR1, PBX3, PDZK1IP1, PEG3, PLAAT3, PLAAT4, PLBD1, PODXL, PPP1R16B, PPP1R3C, PPP2R3A, PSCA, PYCARD, QKI, RAB38,
RAC1, RBM34, RFX5, RGS10, RHCG, RTP4, S100A2, S100P, SCGB2A2, SCNN1A, SCNN1B, SEC16A, SERPINA5, SERPINB13, SERPINB3, SERPINB5, SERPINE2, SFRP1, SLC6A8, SLC7A5, SLPI, SLURP1, SNX10, SPDEF, SPINK5,
SRP72, ST6GAL1, STAR, STATH, STC1, STIMATE, STK17A, SYNM, TBC1D9B, TBCD, TBL1X, TF, TGFBR3, TLCD3A, TMEM255A, TMEM45A, TNFSF10, TOMM70, TOX3, TRBC1, TRIM29, UAP1, UBB, VLDLR, WASHC4,
ZNF264, ZNF586, ZNF652, ZNF91
